Gene set: FPL-12495
Species: Homo sapiens
Database: Enrichr library LINCS L1000 Chem Pert Consensus Sigs
Set type: genes differentially expressed after treatment with a drug or compound
Resource: https://maayanlab.cloud/sigcom-lincs/#/Download

Up-regulated or higher (247):
CA12, PRSS8, SVIL, PIK3CB, PTOV1, CHRNA9, AHNAK2, GGT1, NR2F2, CDC42SE1, PDPK1, ST6GALNAC2, IFI27, KLRK1, UBE2C, FAM162A, TUBA4A, MBOAT7, MLLT11, MS4A1, GBP2, HNRNPL, IFI6, CHN1, NEFM,
PAK4, TNFSF10, KLK5, CNOT4, CCL5, SLC7A7, SLC7A8, FEM1C, TNPO3, CARM1, ENO3, POPDC3, PLAAT4, FMO1, CLCA2, AOC1, SFRP1, CRABP2, CHST7, FAIM, IFITM1, GLUL, LGALS3, F3, UCP2,
TXNIP, SCG2, NUSAP1, TSPAN8, TNNT1, GATAD2A, MTMR11, PHACTR4, NRN1, HMGN3, IFIT2, PDCD4, KYNU, ACOT13, BPIFA1, ELOVL2, SLCO2A1, ZBTB38, DNMBP, CREB3L2, HDDC2, C2CD5, BSCL2, NUCKS1, BST2,
PRMT1, DDB2, ACBD3, ATP6V0E2, DEFB1, FGF1, UBAP2, PTPRZ1, CLU, CES2, PROM1, PAX5, PLPPR4, COPG1, OAS1, ATP1A1, P2RX5, FTH1, CNR1, NES, PTP4A1, SNAP25, GOLIM4, S100A8, SRPX,
CELSR2, PEX11A, SV2B, TECR, S100A11, HERC5, SLC75A1, FMO4, BASP1, LUC7L2, IRX5, TTLL7, IFIT3, ZBTB16, IFI44, RRAGA, NDUFA7, MDK, CCP110, ATP5MC2, CCDC92, EIF4G1, PFKM, RBL2, DNAJB6,
GPR37, VSNL1, SLC2A5, AQP3, RNASE1, IPO13, TENT4A, FUS, ECM1, CAV1, SNCA, LGALS3BP, MT2A, RGS4, SHC1, MGLL, CEP70, APOD, GULP1, CCNA1, CAPN3, MEIS1, GNAS, SERPINI1, SERPINB2,
TIMM22, PLAC8, CYB5R1, TRIP6, ACLY, CXCL14, LRRFIP1, CD82, MAOA, MSRB2, TENT5A, PKP1, ABHD6, ACTA2, ARHGAP15, STOM, PDIA3, EFNB2, UAP1, ADRB2, NDUFA3, IFT122, S100A9, ALCAM, ZNF217,
ETS1, FLRT2, SRD5A1, OARD1, OLFML2A, PEG3, SLCO3A1, PLP1, TBC1D31, COG7, TPD52, ZMYND8, SHCBP1, NOSIP, HLA-DRB1, ACOT7, NDRG1, HBB, PDGFA, TLK2, ZNF264, TSKU, MAF, TLR4, NUTF2,
KLF7, PPP2R2A, CLDN10, AFF1, ITPKB, RASA4, CSRP1, HERC6, CPM, HNRNPH1, COBLL1, GOLGA8A, PALMD, TARP, SYT1, OXTR, VWF, KIF13B, CLIC1, DDHD2, CD320, IFI44L, SLC7A1, JAKMIP2, TARBP1,
BEX1, CARMIL1, FABP5, HLA-DRA, BTG1, DEGS1, KLHDC10, CAST, HOPX, TDP2, ZNF586, RPS27L, CLEC2B, AK4, HIRA, OASL, DAXX, EREG, OLFM1, IFIT1, OAS2, PDZD2

Down-regulated or lower (242):
AASDHPPT, ABCD3, ABL1, ADA, ADAMTS5, AGR2, AGT, AHR, AHSG, AKAP12, AKAP8, ANGPTL2, ANOS1, ANXA6, ARMCX1, ASS1, ATG101, ATP10A, ATP6V1D, ATRX, BCL2L1, BEX4, BICC1, BIRC2, BMP4,
BTBD3, C1R, C1RL, CADM1, CASP10, CASP3, CBFA2T3, CCL18, CCL2, CCN1, CCN2, CCNB1IP1, CCNG2, CD1E, CD200, CD52, CD9, CEMIP, CFH, CHI3L2, CHST15, CIAO3, CNIH1, CNN3, COL11A1,
COL14A1, COL15A1, COL9A3, COMP, COPS7A, CORO1C, COXFA4L2, CRIP1, CRY1, CTSK, CXCL5, CYP21A2, DAPK1, DCN, DDX3X, DEF8, DEPTOR, DHRS2, DLD, DLX2, DNAAF2, DNM1L, DNM3, DNTT, DOCK4,
DSE, DSTN, EIF2S1, EIF3M, EMILIN1, EMP1, EPHA2, F9, FADS2, FARP1, FASTKD5, FERMT2, FHL1, FRY, FSD1, FUCA1, G0S2, GALNT1, GCH1, GJA1, GLS, GNPTAB, GPR88, GPRC5C, GPX3,
GREM1, GSTT1, HAT1, HEBP1, HMGCS1, HOXB6, HOXB7, HPGD, HSD17B6, HSPA13, HSPA1A, HSPA6, HSPA8, HYOU1, ID3, ID4, IL32, INHBB, ISCU, ITM2C, KAZN, KRT20, KRT6A, LAMC2, LCN2,
LEPR, LMCD1, LPAR1, LRRC59, MGAT2, MICU2, MID1, MMP7, MOB4, MPPED2, MRPS28, MTCL1, MTF2, MUC4, MXRA7, MYH10, NCAM1, NDFIP1, NID2, NNMT, P2RX1, P2RY14, PAFAH1B1, PCNA, PGAM1,
PHB2, PPARG, PRDX2, PRPF4, PRPSAP1, PTH2R, PTPRE, PTS, PXDC1, PXDN, PXMP2, PYCARD, QPCT, RAG1, RAI2, RARRES2, RBBP7, RBP4, RCAN1, RCBTB1, REG1A, RELB, RGCC, RHOB, RND3,
RNF11, RNF144A, RRS1, RTN2, SAMD4A, SC5D, SCGB2A1, SCN3A, SDHD, SEC23A, SFRP4, SHMT2, SIAH2, SLC14A1, SLC25A5, SLC38A2, SLK, SNAI2, SNRK, SOD2, SORBS2, SPON1, SPP1, SPRED2, STAM,
STC2, STIMATE, STK10, SUCLA2, SULF1, TBX3, TCEAL1, TERF1, TFRC, TGFBI, TGFBR2, THAP11, THAP12, THBS2, THY1, TJP2, TMEM230, TMEM47, TMSB15A, TNFAIP2, TOX3, TPI1, TPSAB1, TPSB2, TRIB3,
TRIM2, TSPAN13, TXNDC9, UBE2E3, UGCG, UGDH, UPP1, VAT1, VCAM1, WASHC4, WIF1, WIPI1, YTHDF1, ZFPM2, ZNF12, ZNF226, ZNF423
